doxycycline-7195
Homo sapiens, Harmonizome dataset CMAP Signatures of Differentially Expressed Genes for Small Molecules

Set type: small molecule perturbation
Association: gene-small molecule associations by differential expression of gene following small molecule perturbation
Measurement: gene expression by microarray

Increased expression (100):
ACAN ADAM17 ADAM23 AFF4 AKR1C4 AVL9 BRF2 BTBD7 C10orf95 CABYR CAPN10 CASP2 CASP8 CBL CCNG2 CD44 CDK5R1 CFLAR COL7A1 CREM CSE1L CTIF DIAPH2 DOHH DUSP10
DXO EFNA3 ELK4 EMC1 ESR1 EXOC5 GGA2 GIT2 GLRX GMEB1 IGFBP3 INTS6 KAZN KIAA0930 LMAN1 LSM4 LYPD1 MAP3K12 MARK4 MARS1 MID2 MPPE1 MST1 MTNAP1 NCAPH2
NF2 NRSN2 OTUD4 PARD6B PATZ1 PBXIP1 PDGFB PFDN6 PIBF1 POT1 PRKCH PRKD3 PRODH QKI RABEP2 RASSF1 RCAN1 RER1 RNFT1 RRN3P1 RRP12 RUNX1 SAFB2 SAMD9 SCAI
SCAPER SERPINE2 SGCD SIPA1L3 SLC1A7 SLC2A11 SLIT2 SLK SNORA21 SNX1 SOD2 SP1 SP100 SPTLC2 SS18 SVIL TAF9B THAP1 TNFRSF10B TSPAN3 WAS WDTC1 ZNF407 ZNF652 ZNF669

Decreased expression (98):
ALS2CL, ARSB, BAK1, BCL9, BICRA, BTF3P12, C5, CD82, CENPO, CEP85, CHKB, CHST12, CLUHP3, COQ8A, CTAGE9, CTDP1, DGAT1, DNMT3A, DSPP, DUSP8, DYNC2I1, ELMO3, FAM193B, FAM86C1P, FEM1C,
GAN, GLI3, GOLGA3, GUCY1B2, HGSNAT, IFT70A, IRF2BP1, JMJD4, KCNF1, KIAA0319L, KPTN, KRT31, LIN7B, MAP1S, MAPK12, MAST3, MED24, MITF, MMP15, MMP9, MXD3, NCAM2, NES, NOL6, OGDH,
PARP16, PCSK7, PDK1, PELI1, PGP, PLA2G15, PLEKHO2, PRICKLE3, PTCD2, PTDSS2, PYCR3, RANGRF, RNF25, RNF31, RPS6KC1, SIL1, SIRT6, SLC16A2, SLC25A23, SLC41A3, SLC67A1-AS, SLC68A1, SLC8B1, TAP1, TEDC2,
THBS3, TICAM1, TLR5, TMC5, TMEM51, TOM1, TPCN1, TRABD, TRAF2, TRMT13, TRMT2A, TSPAN14, TUBA3C, TUBGCP5, USP27X, VAV1, VGF, VPS9D1, ZBED8, ZBTB48, ZDHHC18, ZFP30, ZNF480
